SMAD5 (DataSet_04_038)
Homo sapiens, KnockTF

Method: differential expression after knockdown or knockout of a transcription factor or cofactor; direction is not given

Most changed genes, in the source's order (500):
TMEM125, ITGAM, HLA-DQB1, CTNNA2, ASB16, DNAI7, FGF2, TDRD12, CDC42EP3, TSHZ3, ENAM, CEACAM22P, DMC1, SELL, SEPTIN12, UCA1, NAT2, SIPA1L2, GPM6A, PTPRO, ABI3BP, ANKRD33, AQP12B, DISP3, NAV3,
SLCO1B1, HK3, PCDH19, SLC4A1, IYD, TMCC3, RASGRP2, SOHLH2, PRDM8, KCNQ5, MEG3, CPEB1, KRTAP1-5, BACH2, SCUBE2, PDX1, H3C2, DCHS2, HLA-G, CFAP100, CHRNB4, LDLRAD2, GPR20, TNFRSF6B, THSD1,
ACOT12, USH1C, PDZD2, FMOD, SPINK5, FOXN4, GRHL3, FSTL5, TSTD1, OBSCN, ZCCHC12, FGFBP2, TEKT5, PTPRD, RANBP3L, MDS2, DNM3, COX6B2, CPXM2, GCGR, CLEC4M, MMP23A, ADAM2, COL21A1, HSPA12B,
DUOXA1, VWA5B2, CSMD1, MYLK2, SFRP5, VIPR1, FOLR2, ZNF229, CNDP1, KRTAP2-1, RASGEF1A, AKR1B15, ADH1A, PLA2G2A, SPINK4, EGR1, MSH4, ZFHX4, PDE6C, CYP26A1, CYTH4, TYRP1, TNNT3, GARIN1B, IL23R,
CD200R1, SLC38A8, COL3A1, ARL14, NPY6RP, ADH1C, OR13A1, LTC4S, LOC100289473, TGFB2, CPNE5, CPA5, H2AC14, GAST, TAC3, PODNL1, CBY2, MITF, OR2B6, MAP6D1, TNFSF13B, ATP4A, FUT5, HTRA3, MUC6,
ACOT6, SRPX, CORT, SPNS3, RDM1, ADAM28, GABRR2, DISP2, CCDC74B, HUS1B, VGLL3, MUC5B, CYS1, IFT27, RBFOX1, KCNQ4, HCRTR1, HEPHL1, CIITA, FHL1, IGSF9B, SELPLG, CDH9, MED12L, ACE,
SERPINA12, COXFA4L3, PTGER4, TBX1, LEF1, AQP9, ADRA1D, LPAL2, GLRB, CPA4, CELA3A, ACVR1C, CTRB2, USH1G, CYP24A1, FABP6, PDK4, GUCY2C, RPH3A, WIPF1, DNAH7, C11orf86, IQCH, LRRC17, GLYATL1,
ZNF890P, CYP39A1, HMGCS2, PAK6, TNFRSF9, DCT, TLL2, ARHGEF10, SLC5A5, GPR68, RSAD2, CPNE9, INA, NTNG1, VCAM1, DCST1, COL6A3, TC2N, PNPLA1, GALNT9, MIR130B, ZNF630, PCDHGA9, PIP5KL1, PTGER1,
OCLM, PKHD1L1, SOHLH1, MCTP1, SLC5A10, ANGPTL3, TMEM31, SYT13, CDKL1, LOC400685, MTMR8, RADIL, DENND2D, FOS, MDH1B, OTC, DNAAF11, CRHBP, CCDC87, AQP4, PDE6B, ANKRD44, RASL12, RHOV, IL10RA,
NPR3, PREX1, GFAP, POU2AF2, PARP8, CD300A, ANKK1, PTPRT, LOC344967, TCF24, CRYAB, GPR162, SKAP1, ZIC2, PLCB2, CTRB1, ZBTB7C, PLA1A, LIPE, RAB34, PEDS1-UBE2V1, RAB39B, MN1, KEL, MAGEA2,
TMEM63C, COL4A2, LIAT1, C16orf46, SLC25A48, COL6A4P1, ID3, SEZ6, CAV2, CHRNA2, ADCY4, SLC17A4, SLC16A12, CEP170P1, DOK7, TNS4, LEFTY2, CFD, RHCE, BATF3, KCNH6, CST1, CDH26, BCL2L10, ATP8B5P,
CARD11, FXYD7, FAM66C, CSMD3, ADH1B, PPP2R3A, FEZ1, STMN4, TRPM6, CMPK2, TMEM82, DNAI4, NR3C2, CD52, HES7, MMP1, TSPAN11, GPRC5D, SOX15, FGF13, ADCY3, LOC100132215, MATN2, FERMT3, CIMAP1C,
CDCP1, PCDHGB3, NCAM1, FRMD1, AMOTL1, GRIN1, S100A5, PYY2, KLHL3, ADAMTS1, NTN1, CLDN16, PSG11, CYP7A1, C10orf62, AMOT, FAM186B, DNASE1L2, H4C4, SRI, LCN15, ENTPD8, TGM4, IL18, SNORA71B,
CHRNE, KLK2, RFTN1, MMP7, ADAMTS16, CYP17A1, FBLN5, ABCA6, IL33R, PRF1, RPL21P28, CUBN, FNTB, TEKT2, GULP1, SLC25A47, KLKB1, RPSAP9, SLC22A7, DHDH, DLEC1, LAMC2, PPEF1, NID2, GP6,
KCNH4, MAGEB2, PAPLN, EFS, MMP9, ISM1, MCF2, F9, MEFV, PEX11G, DKKL1, SIGLEC5, GRIK5, GLI1, VDR, PRPH2, ELOVL4, VSX2, SLC25A2, ZSCAN18, DACH2, PLVAP, HAPLN2, TCN1, FAIM2,
GPR55, USP44, TRIM54, ARHGAP24, LECT2, CCNB3, ZP1, FAM124A, GUCY1A2, SAMSN1, TIMP4, CFAP157, SPTBN4, SLC15A2, ADORA1, CTLA4, ANKRD55, ASB11, RNASE7, SPDYE5, PKHD1, PDGFD, PKIA, KSR2, KNDC1,
FUT9, CYP7B1, OVOL1, HPSE, WDR49, DNAH12, DSG4, GARIN5B, PLD5, ASCL2, SPATA12, FAM47E, ZSCAN5B, CYRIA, SAMD13, OR2J3, CCDC7, MGC27382, PSG4, NYNRIN, LIPT2, SLC6A14, ZNF114, VWF, IL27,
CALY, KIF1A, LCE1E, ZNF829, LRRC49, NKX2-5, TREM1, HLA-DPA1, RLBP1, TMEM92, LAYN, PRDM6, NTN3, NSUN7, SATB1, PRKAG2, KIF17, CD82, PKD1L1, CFHR1, ZNF423, HIF3A, IL17B, CCDC74A, PARVB,
CES4A, SLC1A3, SPP1, IQSEC2, TRPM2, ARHGEF33, ALG1L2, SLC12A3, MSN, CYP1A2, SLIT2, DNAAF8, TH, STAB1, DNAI3, CTSO, NR1I3, NEURL3, CNGA1, ACTN2, CDH1, PCDHB5, RBP2, LRRC39, SMAD5,
KISS1R, SEMA3C, FFAR2, IRF4, SPTBN5, TRPM8, STRA8, SLC45A1, ANO5, ATOH7, DCAF4L1, ZNF568, LINC03040, ASPDH, UGT1A3, TRERF1, TFF2, GFI1B, CASC2, WNK3, ARHGDIB, FNDC11, MGAT5B, UFSP1, FOXP3
